Organism: Rattus norvegicus
Source: Enrichr library DrugMatrix
Set type: genes differentially expressed in rat or human cells and tissues after a compound
Resource: https://ntp.niehs.nih.gov/drugmatrix/

Up-regulated or higher (298):
Ctsl, Ube2b, Ugdh, Psma6, Fth1, Psmb7, Slc22a1, Slc27a2, Slco1a8, RGD1565157, Mtarc1, Rps15, Bola1, RGD1561181, Zfp354a, Pnrc1, Msmo1, Ddi2, Decr1, Etnk1, Cmpk1, Atp5mc2, Ndufv2, Nsa2, Nr1h2,
Tmem82, Hpn, Fxyd2, Rps19, Ubqln1, Per1, Fuca1, Sec23b, Hadhb, Itm2c, Phb2, Prelid1, Jun, Eif4a1, Sypl1, Klk1b3, Rpl39, Nme1, Pebp1, Aldh3a2, Cops4, Sctr, Glyatl2, Suclg1, Rps6,
Plec, Mmp14, Eif2s2, Uqcc2, Ubl3, Sdcbp, Macroh2a1, Yrdc, Hmgn3, Ndel1, Odc1, Alb, Glmp, Aspg, Eif2s1, HIST1H4B, Pdk2, Gars1, Lsm5, Cog2, Gldc, Abcb6, Ipo7, Bex3, Dnajc15,
Pnpla2, Ptcd3, Ndufb10, Acaa1b, Nedd4, Fdft1, Mrpl15, C1h11orf58, Pmpca, Rps3a, Ccn2, Tprg1l, Ctsd, Vnn1, Srsf5, Pcbp4, Gda, Fmc1, Ephx2, Acox1, Id1, Hprt1, Rps20, Gadd45a, Lmbrd1,
Psmc2, Usp2, Btbd2, Trap1, Dusp11, Churc1, Slc38a3, Calm2, Cnn3, Psma5, Adtrp, Khk, Acss2, Rpl6, Cdv3l1, Napa, Rpl32, Eef2, Fads1, Sub1, Sptbn1, Rpl12, Fgf9, Acadl, Cept1,
Mfn1, Ldhal1, Pawr, Slc25a33, Rpl23, Hnrnpk, Cubn, Cstb, Slc6a18, Gstp1, Acsl3, Fbxw5, Higd2a, Plpbp, Scd2, Rps17, Acsl1, Pex11a, Plcg1, Aadat, Rin2, Sec11a, Rps10, Ltap1, Anxa1,
Srsf11, Rbp1, C1qc, C17h6orf62-ps1, Vmp1, Mgp, Uap1l1, Acly, Pmvk, Pck1, Lsm14a, Fat1, Nptxr, Dlg1, St3gal6, C5h1orf210, Ythdf3, Wbp1l, Atp5po, Npm1, Hadh, Smim7, Gclc, Sars1, Mfn2,
Gpx3, Dcn, Slc45a4, Acsl4, Cs, G0s2, Cdh1, Tnfrsf12a, Kat2b, Lrrfip1, Cox14, Baiap2, Tarbp2, Cldn3, Txnip, Slc25a25, Shmt2, Ppp2ca, Pyroxd2, Cyp2c6, Cxcl10, Cpt1a, Fhl1, Kcna2, Tsc22d1,
Defb1, Fbh1, Fkbp5, Emc3, Tmem51, Apoc1, Afg3l2, Rpl10a, Mmp11, Eif3h, Gclm, Rab17, Rps11, Acadvl, Mif, Snx5, Comt, Pnpt1, Herpud1, Ndufb11, LOC120101643, Tob2, Nop53, Hspa8, Cox7b,
Gnb1, Nherf1, Slc25a4, Gdi2, HIAT1, Tns1, Csrp1, Pacsin2, Sult1e1, Timm13, Slc38a2, Rbm39, Rab11fip5, Ripk4, Ehhadh, Gstt3, Rbpms, Lamtor1, Msl2, Dlc1, Rps8, Furin, Tm9sf2, Rapgef5, Rpl10,
Rack1, Bcap31, Gpx2, Luc7l2, Adh1c, Klf9, Trappc2l, Aifm1, Atp5mc1, Gpbp1, Dus1l, Cotl1, Crem, Pxmp4, Top1, Grpel1, Hnrnpm, LOC685548, Minpp1, Cyp51, Nr1h4, Use1, Calm3, Slc25a10, Rbis,
Dab2ip, Crb3, Fasn, Eif5, Cryab, Fahd2a, Gnpnat1, Tmem252, Xpo1, Acaa2, Uso1, Prdx2, Scn1b, Col4a5, Chmp5, Sertad1, Vps25, Snx3, Acadm, Tcp1, Psmb3, Fabp1, RT1-Da

Down-regulated or lower (302):
Bkgd, Slc22a2, Cpq, Psph, Mcrip2, Bmal1, Kiaa1191, Sdf2l1, Wsb2, Ip6k1, Gbe1, Cyp2e1, RGD1564906, Copb2, Pccb, Ak4, Pbld1, Sod1, Ran, Commd8, Eci3, Tardbp, Mpc1, Dnpep, Gabarap,
Nudt4, Retsat, Tmem50b, Ces1c, Amacr, Atp5f1a, Mrpl11, G6pc1, Tmem183a, Mrpl16, Apcs, Slc25a45, Sostdc1, Slc16a1, Dstn, Sorbs1, Fn3k, Cisd1, Crym, Clp1, Cxcl12, Enpep, Tspan12, Cd63, Cmtr1,
S100a4, Gsta2, Egf, Slc3a2, Cltrn, Selenop, Pgk1, Ldha, Pkig, Hmga2, Pttg1ip, Atrnl1, Lamp2, Grhpr, Cryz, Agtrap, Prlr, Nit1, RGD1565889, Spp2, Cops9, Tmem204, Nptn, Slc39a8, Acsm2,
Phldb1, Cycs, Glul, Anp32a, Ehd1, Mrps35, Aspa, Slc7a9, Copg1, Coa5, Mrps25, Col6a3, Cela1, Aqp7, Gsta3, Slc22a12, Tnc, Krt7, Slc25a30, Dpp4, Wapl, Sptlc1, Fst, Epcam, Prodh2,
S100a13, Hrg, Tff3, Pecr, Dpys, Acy1, Atp5pb, Agrn, Tnfsf13, Chpt1, Ankrd13c, Pts, Sat2, Nme2, Abhd14b, Scoc, Tubb5, Ppfia4, Esd, Galnt11, Lrp2, Pold4, Cdo1, Sult1c2a, Inmt,
Anpep, Il33, Lyz2, Marcks, Gchfr, Chd1l, Igfbp5, Hbs1l, Pcolce, Mrfap1, Slc19a1, Fbp1, Cdc42, Lgals3bp, Nek9, Swi5, Clta, Dao, Slco1a1, Wfdc2, Msrb1, Sdhb, Zfp36l1, Atp5f1d, Cyb5a,
Slc3a1, Erp29, Rbbp6, Vps29, Gucy1b2, Btf3, Fmo3, Gspt1, Rdh16, PTHR1, Prxl2b, Ppp1cc, Cyp4a8, Cox19, Kctd6, Smpd1, Rnf19a, Gal, Dctn5, Akr7a3, Slc22a5, Mccc1, Pxmp2, C10h5orf15, Gatm,
Mtarc2, Ctsh, Pacc1, Plau, Lamp1, Dcxr, Umod, Micos10, Kmo, Cmbl, Ak3, Uqcrc2, Pdia3, Stmn1, Ddc, Kifc1, Afg1l, Xylb, Mrpl27, Pfdn1, Samm50, Tatdn2, Cd74, Ethe1, Sccpdh,
C13h1orf115, Hao2, Cxcl16, Atp6v0e2, Dgkg, Tpm4, Nt5e, Mpnd, Plac8, Slc22a18, Htra1, Uba2, Sparc, LOC302085, Fmo1, Nlrp6, Kifap3, Nit2, Oplah, Bbs2, Calb1, LOC690109, Espn, Sdhd, Acat1,
Ninj1, Gk, Tmpo, Fbxo9, Akr1b1, Spp1, Anapc5, Rnf5, Igsf11, Guk1, Ldhd, Hspe1, Ddx1, Dusp7, Tnni3, Glod5, Idh3g, Atp5mc3, Ncbp1, Park7, Dio1, Aldh6a1, Parp16, Mgat4b, Akr1a1,
Pgam1, Mpst, Calml4, Psma2, Bckdk, Thnsl2, Mgst1, Folr1, Agxt2, Serf2, Gc, LOC103690178, Plbd2, Pgrmc1, Ggh, Pgm2, Tmlhe, Cxxc5, Bach1, Pabir1, Ndufa10l1, Atp5f1c, Bnip3l, Iah1, Tsen34,
Isoc2b, Immt, Popdc2, Lactb2, Snx6, Crtap, Dmgdh, Psme4, Echs1, Echdc2, Stmp1, Nrep, Ccni, Tagln, Proc, Slc6a8, Gga3, Taldo1, Rida, Kank1, Ahcy, Tubb4b, Kdelr1, Nap1l4, Eif4g2,
Psme1, Amfr

Set: Oxaprozin-1500 mg/kg in CMC-Rat-Kidney-3d
